Organism: Homo sapiens
Source: Enrichr library LINCS L1000 Chem Pert Consensus Sigs
Set type: genes differentially expressed after treatment with a drug or compound
Resource: https://maayanlab.cloud/sigcom-lincs/#/Download

Up-regulated or higher (245):
ACTN1, ADAMTS1, ADD3, ADGRG6, AKAP12, AKAP9, AKR7A3, ALDH1A1, ALDH2, ANK2, ANK3, ANO10, APOBEC3B, ARMCX1, ARPC1A, ASNS, ASPA, ATF3, ATP6V1D, AZGP1, B3GNT2, B4GALT6, BBOX1, BCL2A1, BET1,
BEX4, BGN, BICC1, BMP2, BTNL8, C1S, C7, CA12, CA2, CALML5, CAPN3, CASP3, CCNB1IP1, CCND2, CD200, CD34, CD52, CD9, CDA, CDC20, CDH16, CDH19, CENPU, CFP, CHAC1,
CITED2, CKAP4, CLNS1A, COG5, COG7, COL6A1, COL9A3, COPS3, CREB1, CRIP1, CRISP3, CSTA, CTDSPL, CXCL12, CXCL8, CYBRD1, DACT1, DCT, DLD, DLX2, DNAJB1, DNAJB9, DNTT, DOCK10, DPYSL2,
DSE, ELN, ELP5, ETV1, FAM171A1, FAR2, FBLN5, FBN2, FCN1, FHOD3, FLRT3, FN1, FOXC1, FOXG1, FST, FXYD2, FXYD6, G3BP1, GAS6, GATM, GLDC, GOLT1B, GPX1, GPX3, GTPBP8,
GULP1, HAS2, HAT1, HDDC2, HDGFL3, HERPUD1, HMG20B, HMGA2, HMGB2, HMOX1, HOXB2, ID4, IGLL1, IKBKE, IMPA2, INAVA, INHBA, INSIG1, IRF4, JAG1, JAM3, KAZN, KLF2, KLHL21, KRAS,
KRT14, KYNU, LCN2, LGALS2, LTBP1, LTF, LXN, MAGED1, MAL, MAMLD1, MAT2B, MBP, MGAM, MMP8, MS4A3, MTMR11, MYB, MYC, MYLK, NAMPT, NAV3, NBPF10, NDFIP1, NDN, NFE2,
NID2, NOTCH2NLA, NPIPB3, NQO1, NR2F2, NR3C1, NRCAM, NUSAP1, OAT, ORC5, OSBPL1A, PADI4, PAK1, PCLAF, PCNA, PDGFRA, PDZK1IP1, PEG10, PEG3, PGD, PGGHG, PIK3CD, PIM1, PITX1, PKD2,
PKM, PLBD1, POT1, PPARGC1A, PRDX3, PRKAR2B, PROM1, PRUNE2, PTGIS, PTTG1, PXDN, RARRES1, RBM47, RRAGD, S100A12, S100A7, S100A8, S100A9, S100P, SCG5, SCNN1A, SCP2, SEMA4D, SERPINB2, SERPINB3,
SERPINE2, SFRP1, SLC25A11, SLC25A12, SLC25A6, SLC2A3, SLC3A1, SLIT2, SLURP1, SMAD1, SNAI2, SNCA, SOD2, SORBS2, SPINT2, SREBF1, SRPX, SUCLA2, SULF1, SVIL, TARBP1, TFPI2, THBS2, TIMP3, TLE4,
TMEM168, TMEM230, TMEM45A, TNFAIP2, TNFAIP3, TNFAIP8, TNFRSF11B, TPST1, TRAF1, TRIB3, TRRAP, TSPO, TVP23B, TYMS, UCHL1, VCAM1, VCAN, YBX3, ZNF277, ZSCAN18

Down-regulated or lower (247):
TGFBI, NXT2, TGFBR3, SLC7A5, DROSHA, IRF7, TESK1, FKBP4, ADGRF5, RTN2, SLC34A2, SLC12A2, CD83, RNASE1, IRF9, BAG2, TAP1, LAMP3, HSPA8, APOLD1, RAPGEF5, ARG2, LGALS4, ACLY, SYT1,
MYO1B, LRP4, TXNIP, LAMP5, FPR3, SAR1A, MKNK2, SNAP25, KDM3A, ARPC2, KBTBD2, PDGFC, ALOX15B, ALCAM, SLC2A5, KCMF1, SLC39A8, FABP1, LMO3, LPCAT1, TCIM, CCL13, CHN1, CTSE, PHLPP1,
GJA1, DRC9, AQP4, USP18, IRS1, CD93, PPP3CA, IFI27, EDNRB, PLPPR4, INSR, S100A2, ANOS1, NLGN4X, P4HTM, MMP19, LSM5, INHBB, ESR1, VSIG4, HMGCS1, MX1, PRAME, CHN2, ACSL5,
F13A1, ZNF589, DPY19L1, OAS1, CCDC86, CD163, WIF1, ITPRID2, TSPAN7, AQP1, MPDZ, COLEC12, ITGB4, GNG5, GBP2, IFIT2, SESN1, FCGR3B, USP7, LASP1, SEC14L1, REG3A, GLUL, MAPKAPK2, C1QB,
CCL18, SFTPD, ARID5B, ENO2, SP110, CXADR, GPER1, EIF2S3, ALOX5, MXRA5, DST, STIMATE, DHRS2, IFIT1, ENPP2, NKX2-1, OLFM1, MTUS1, PCDH17, CH25H, TYROBP, LPAR2, FGFR2, SORL1, SERPINA6,
AKR1C3, PALMD, ERAP1, GSN, NFATC3, PPL, ADIRF, TFF3, AREG, IFI44L, SLCO4A1, TGFA, CXCR5, SFTPA2, BEX1, MPZL2, CYP4B1, EGFL6, ABCC5, GRB7, PRSS21, ARHGAP29, MX2, IFIT3, EXOSC4,
RGL2, SWAP70, TRIM8, RUBCN, DKK4, ZW10, GDF15, GRWD1, SDC2, TRAPPC3, CXCL14, ENTPD1, TDO2, PDLIM1, DAXX, GRIA2, RSAD2, GRHPR, OAS3, GATA2, JAM2, DEFA5, CD40, CCL4, CD99,
CST1, ARNT2, GPD1L, SLC35G2, CPA3, RGCC, TENT5A, SUV39H1, SPARCL1, PGC, CCL8, SIK1, ARID4B, SYBU, SEZ6L2, IFI6, MECOM, THBD, CNN3, RAMP1, IFITM1, PNOC, SERPINA1, HS3ST1, RUNX3,
HERC6, PLA2G4A, ZCCHC2, CLEC2B, PLPP1, FILIP1L, IPO13, MAOA, PLXND1, HOMER1, IFI44, SMAP1, SCUBE2, SCARB2, S100A10, MED13, UCP2, SORD, CCDC92, SFTPC, SLC30A1, OASL, CTSH, PLS1, TP53I3,
MT1M, AQP3, ENTPD3, SPINK1, HOXD1, MAST2, ZNF395, AHNAK2, MERTK, CLIC5, C1QA, SFTPB, C2, ITPKB, OAS2, BTG3, ISG15, STAP2, CELSR1, FABP4, GNAS, ANXA1

Gene list: KD-023
